# CPC004 VCAP 24H-fluspirilen-10.0

Organism: Homo sapiens
Source: Enrichr library LINCS L1000 Chem Pert
Set type: genes differentially expressed after treatment with a drug or compound
Resource: https://clue.io/

Up-regulated or higher (22):
ABL1, ARHGAP28, CA12, CBFA2T2, CDS2, CEP72, CFAP45, CHMP2B, CHRDL1, CIZ1, CLPX, CLTA, DLGAP1, DNAJC9, EP400, GHR, GNB5, IL6ST, MSH6, NAXD, NOTCH1, RRAGA

Down-regulated or lower (5):
- AKAP13 (A-kinase anchoring protein 13)
- C2CD2 (C2 calcium dependent domain containing 2)
- EID1 (EP300 interacting inhibitor of differentiation 1)
- NRG1 (neuregulin 1)
- EPS8 (EGFR pathway substrate 8, signaling adaptor)
